siRNA against proteasome subunits GDS3367 mcf7:111
Homo sapiens, Enrichr library MCF7 Perturbations from GEO

Study: GDS3367
Set type: genes differentially expressed in MCF7 cells after a perturbation
Resource: http://www.ncbi.nlm.nih.gov/geo/

Up-regulated or higher (357):
AARS1, ABCA12, ADAR, ADSL, AK3, ALDOC, ANP32B, AP3S1, APEX1, AREG, ARFGAP3, ARLN, ASNS, ASS1, ATF4, ATP5F1C, ATP5MC2, ATP6V1F, ATRAID, B2M, BAMBI, BEX2, BEX3, BLOC1S2, BNIP3,
BNIP3L, BTF3, C12orf57, C15orf61, CAMLG, CANX, CBX3, CCNB1IP1, CCNG1, CCNG2, CCNI, CD164, CDK2AP1, CENPH, CIAO2A, CKS1B, CNIH1, COPB1, COPS2, COX5B, COX6C, COX7A2, COX7A2L, COX7C, COX8A,
CRELD2, CRNDE, CT45A3, CYFIP1, DAD1, DARS1, DDIT4, DDOST, DDT, DDX21, DEK, DHX40, DNAJB11, DSP, DYNC1I2, EBPL, ECH1, EEF1B2, EEF2, EEIG2, EIF1, EIF1B, EIF2A, EIF2AK1, EIF2S2,
EIF2S3, EIF3A, EIF3D, EIF3E, EIF3F, EIF3H, EIF3L, EIF3M, EIF4A2, EIF4B, EIF4EBP1, EIF4H, EMC2, EMC4, ENO1, ENO2, ENOPH1, EPB41L4A-AS1, EPCAM, ERO1A, ERP29, ESRP1, ETFA, EXOSC8, FAM162A,
FBL, FTL, FZD6, GARS1, GAS5, GBE1, GDI2, GHITM, GLO1, GNG5, GOLGA5, GOLGA6L5P, GPI, GPNMB, GPR160, GSTM3, H4C3, HADHB, HDAC2, HERPUD1, HILPDA, HMGN4, HNRNPA1P33, HNRNPC, HNRNPR,
HSP90AB1, HSP90B1, HSPA5, HSPA9, HYOU1, IARS1, IDH1, IER3, IER5, IFI30, IFITM3, IL20, IL24, IMPDH2, IPO7, IRF2BPL, IRX3, ISCU, ISOC1, KCTD3, KIAA1191, KTN1, LAMTOR5, LAPTM4A, LDHA,
LTA4H, LTAP1, MALAT1, MANF, MB, MDH2, MEST, METTL23, MIF, MKNK2, MORF4, MORF4L1, MRPL3, MRPS24, MT-CO1, MTHFD2, MTPN, MXI1, MYC, MYL12A, MZT2A, MZT2B, NACA, NAP1L1, NARS1,
NCOA4, NDRG1, NDUFA1, NDUFB1, NDUFB4, NDUFS6, NEAT1, NOA1, NOB1, NONO, NOP53, NPTN, NPY1R, NRAS, NSA2, NUPR1, OST4, OSTC, OXA1L, P4HA1, PAICS, PAN3, PCK2, PCLAF, PCMT1,
PDIA3, PDIA4, PDIA6, PDLIM1, PFKFB3, PGAM1, PGK1, PGM1, PGR, PHB2, PHGDH, PKD1P1, PLS3, PMPCB, PNRC1, POLR1D, PPA1, PPIB, PPP1CC, PRDX3, PRDX4, PSAT1, PSME1, PSMG2, PTENP1,
PTMAP5, PTP4A1, PTRH2, PTTG1, QARS, RAB13, RAB1A, RAB5A, RAB6C, RABAC1, RABGGTB, RBX1, RCN1, RCN2, RPL10A, RPL11, RPL13AP6, RPL14, RPL15, RPL17, RPL18AP3, RPL19, RPL22L1, RPL23, RPL24,
RPL26, RPL28, RPL29, RPL3, RPL34, RPL35A, RPL36A, RPL36AL, RPL4, RPL5, RPL7A, RPL8, RPLP0P6, RPLP2, RPN1, RPS13, RPS14P3, RPS15, RPS3, RPS8, RPS9, RRAGD, RSL24D1, RTRAF, S100A14,
S100P, SARAF, SARS1, SCD, SCOC, SEC11A, SEC13, SEC61B, SELENOF, SELENOK, SEM1, SEMA4C, SEPHS2, SERINC1, SF3B6, SH3YL1, SHLD2, SHMT2, SLC25A3, SLC25A6, SLC3A2, SMAP1, SMIM20, SMIM26, SMS,
SNHG1, SNHG16, SNHG19, SNHG32, SNHG6, SNHG8, SNRPD2, SNRPF, SNX3, SPCS2P4, SRSF9, SSR2, SSR3, SSR4, ST13, STAG2, SUMO2, TAF1D, TATDN1, TBCA, TCEAL1, TCEAL4, THAP9-AS1, TMED2, TMEM123,
TMEM14C, TMEM258, TMEM263, TOMM20, TOMM7, TOP2B, TPBG, TSEN15, TSTD1, TUBB2B, TXNRD1, UAP1, UBA52, UBC, UBE2Q2, UBL3, UFC1, UQCRB, UQCRC2, UQCRH, UQCRQ, USP3, VDAC2, VEGFA, WARS1,
WDR54, WDR83OS, XPOT, ZCRB1, ZFAND1, ZFAS1, ZNF217

Down-regulated or lower (243):
RPL23A, TRIP13, RPL21, H2AC19, DBI, TMSB4X, HMCN1, NICOL1, DCTPP1, GNB2, UBA1, IGFBP2, CYP1B1, PSMA4, SIAH2, MT-CO2, DDX39A, TRMT5, RPL41, KYNU, PSMC4, PABPC3, RPS24, DHX9, NOMO2,
DDX39B, ANXA2P2, TFF1, RPL7, RXRA, RAB1B, FAU, CALM1, PABPC1, TFRC, NME1-NME2, TOMM40, NRIP1, G6PD, TAGLN2, TMEM14A, DNAJA1, PKM, ECHS1, SYNGR2, CYC1, HRAS, IRAK1, AGR2, SAPCD2,
MT-CO3, ACAT2, MEA1, YBX1, PSMD2, TUBB3, PRSS23, RPS21, CFL1, PSMC1, NR2F2, ADRM1, LSR, S100A10, SULF2, DKK1, MT-ND2, FTH1P5, PSMB6, RPS3A, NME1, S100A16, LAMTOR1, GTF3C6, TUBB4B,
CSRP1, PARK7, ATIC, VCP, HSPA8, AGR3, SFN, ATP5PF, KPNB1, H3P6, H2AX, TRIR, RAN, ERH, ZWINT, RPS27, HMGB1, RPL39, H2AZ1, HSPE1, CEP15, ADI1, MT-ATP6, CD81, PSMD12,
RPS17, MFSD1, EIF4G2, BCAS3, PSMD6, SMARCD2, RPS18, RPS4X, POMP, BCAS2, PPIA, PSMA6, RPS5, PSMB4, ATP6V0D1, RPS29, SNRNP25, STARD10, AMIGO2, SUMO3, IFRD2, SNRPB, SRM, CDC20, DPM1,
ASF1B, SLC35A4, CALM2, STRA13, POLE3, S100A11, TRAPPC1, SQLE, RPS26, CXXC5, SLC39A6, MYL6, HSP90AA1, MRPL49, BOLA2, KRT18, IGFBP4, RPS20, YWHAE, RHOD, NHP2, MT-ND3, AP2M1, CD63, DYNLL1,
YWHAB, AKT1, RAB5IF, RPL37A, TUBB, GATA3, TAX1BP3, BASP1, NDUFAB1, HUWE1, CDC25B, TUBA1C, KPNA2, PPDPF, TRIM28, MT-ND4, HSPA1A, DHCR7, PSMD14, NQO1, DCXR, TPD52L2, RRM2, SAC3D1, USP32P2,
FTSJ3, PPP1CA, PTP4A2, FTH1, TPT1, XRCC6, TIMP1, EEF1A1, RPL32, KRT8, TUBA1B, RAP1B, SLC25A39, PCNA, RPL30, CA2, ACTB, SKA2, NDUFB9, MTHFD1, PFN1, HIF1A, ANXA2, EEF1A2, YWHAQ,
HMGN2, DYNC2I2, FBP1, STUB1, MRPS23, PEBP1, RPL13, TSPAN13, PPT1, DGKZ, RPSA, TUBA1A, UBE2S, MRPL27, BRIP1, SLIRP, MCM7, PSMA7, HSPH1, PPIF, MTCH1, TUBG1, UFD1, NFKBIA, CHCHD1,
SNRPE, PSMC5, PFN2, FLNA, DYNLT3, SF3B4, UGDH, EEF1A1P9, CDK4, PRMT6, BANF1, PSMC3, LGALS3, EEF1G, RPLP0, CCT3, AKR1C3, AP2S1
